Organism: Homo sapiens
Source: CM4AI KOLF21J CRISPRi Gene Perturbation Atlas, Harmonizome

Up-regulated genes (185):
COXFA4L2, PADI4, WNT7A, DNASE2B, P2RY6, IL12A, SRL, DYNLRB2, WNT7B, KLHL33, GAST, HK3, CPA1, PRSS21, OOSP1, KCNA7, RNF113B, NKX6-2, PABPN1, VAX2, RPEL1, AADACL4, VWA3A, TNFSF10, ZAR1,
SERPINB2, GPR101, TLE7, TPTE, AGAP3, TREML2, DAPP1, CNR2, CAPS, IRX5, COL9A2, GPR61, CNGB1, BPTF, DEFB1, PCSK4, ACER1, AKR1C2, SLC26A9, SLC36A3, PGBDF, KIF4B, KDELR3, TMPRSS11A, GSPT2,
GOLGA8K, TRIM55, CDSN, PCARE, DEFB134, MAL, PRICKLE4, NUTM2D, RNASE6, TRIP10, LENEP, GJD2, CRYBA4, SPDYE9, RFC5, TEX13B, NFILZ, NUTM2A, OR1L6, OR2D3, DNAH2, GFI1B, MS4A13, SIGMAR1, CPNE6,
MFF, ST7, KCNK7, ZNF541, PLCH2, DHDDS, S100B, LY96, MGAM2, ARL4A, CABP4, MATR3, VGLL2, TTC24, ZNF681, ITGAE, HLA-DMB, IL37, CTXND1, POLR2M, TNFRSF6B, SLC37A2, TCN1, ZNF728, CCDC9,
ADCY4, SYT15, COXFA4L3, SEC14L3, SHARPIN, USP17L7, BTBD16, STAB1, SLC12A3, OPA3, TMEM212, FAM240A, CLDN5, KRTAP12-4, MAPK11, UTS2R, TRNP1, C6orf89, SLC39A12, SIRPD, ZPBP, FOXG1, CLCF1, ANP32E, SIX6,
CCDC83, SLC35G1, FOXC1, ACTR3B, AMPD1, NANOS3, TMPRSS3, ITGA8, THRSP, CHAF1B, CHLSN, CFAP90, ARL14EP, COL6A5, VSIG10, ASB10, HTD2, ANKK1, FOXP3, MAGEB1, ARSH, DRC5, SLC17A3, MRLN, ZNF492,
CARD9, DUSP22, TEKT5, HSPB9, SPDYC, SLITRK6, ASB17, PAGE4, DDX17, FUT3, CD28, TAF1, TAS2R13, RERGL, BEND3, PLSCR5, CFAP276, SLC22A24, ORM1, HEPN1, RBM10, IL9R, ZNF592, NPIPB8, GLYATL1B,
TRAK2, CDC14C, CHRFAM7A, LMAN1L, NPC1L1, CTAGE9, NYAP2, TSPAN8, MISP, OR10A4

Silenced gene: QTRT2
